Organism: Homo sapiens
Source: Enrichr library LINCS L1000 Chem Pert Consensus Sigs
Set type: genes differentially expressed after treatment with a drug or compound
Resource: https://maayanlab.cloud/sigcom-lincs/#/Download

Up-regulated or higher (242):
ABCB4, ACADVL, ACTA2, ADGRL2, AIM2, AKR1B1, AKT1, ALG8, ANPEP, ARFGAP2, ARHGAP1, ARMCX1, ARMCX2, ASF1B, ATP5F1D, ATP5F1E, BANK1, BEX4, BTG2, CADM1, CALML3, CCND1, CCND3, CCNE1, CCNG1,
CD1A, CD1B, CD1C, CD1E, CD200, CD40, CD83, CDK2AP1, CDKN1A, CHFR, CHRNA3, CLNS1A, COL3A1, COL9A2, COX7A1, COX8A, CPSF7, CR2, CRABP2, CRIP1, CSK, CSTA, DDB2, DDX3Y, DEGS1,
DHFR, DSG3, DSP, DTL, DUSP14, DUSP7, DUT, EIF1AY, ENO2, ESR1, FABP5, FADS2, FAS, FBXL12, FCER2, FEN1, FLG, FMOD, FOSB, GNAS, GOLGA8A, GOLGA8H, GOLM1, GPC3, GPX1,
GPX7, GRB7, GREM2, GSDME, GSTP1, GYS1, HLA-A, HLA-B, HLA-DOB, HLA-F, HLA-G, HPN, HSD17B12, HTR3A, IFI16, IFI27, IFI44, IFI44L, IFIT1, IFRD2, IL1RN, IL6, INPP1, IRF9, ISG15,
ITGA10, KCTD12, KDM5D, KLK8, KRT1, KRT13, KRT14, KRT16, KRT17, KRT34, KRT5, KRT6A, KRT6B, LAMP3, LAT2, LGALS3BP, LIG1, LRRC15, LSM5, LY6D, LYPD3, MAB21L2, MAP3K11, MAP7D1, MCM10,
MCM2, MCM5, MDM2, MEF2C, MEN1, MFAP2, MFAP5, MFNG, MICALL1, MOAP1, MPRIP, MS4A1, MSX1, MX1, MX2, MYBL2, MZT2A, NDUFB1, NFATC3, NFKBIA, NID1, NINL, NME4, NR4A2, NSUN5,
NUP210, OAS2, OLFML2A, ORC1, OXA1L, P4HB, P4HTM, PAK1, PAK6, PBX3, PCGF2, PCLAF, PIDD1, PIK3R3, PILRB, PKP1, PLA1A, PLEKHO1, POLM, POLR2L, PPFIBP2, PPIF, PPP2R1B, PSMB8, PTN,
PTP4A3, PTPN18, PXN, RAB38, RAC2, RASGRP3, REC8, REPIN1, RFC5, RGS5, RHCG, RNH1, RPL36, RPS27L, RRM1, RRM2, RUNX3, S100A2, S100A7, SCD5, SCEL, SCG5, SCGB2A1, SERPINB3, SERPINB4,
SESN1, SLC17A9, SLC43A3, SORBS3, SOX17, SPARC, SPATA20, SPINK2, SPRR1A, SPRR1B, SPRR2B, SPRR3, STARD3, STARD7, TACSTD2, TAF10, TCF4, TCTA, TFPI2, THAP12, TM7SF2, TMEM204, TNFRSF10B, TNFSF10, TNIP1,
TP53I3, TRIM22, TRIP6, TTC39A, TTR, TXNDC9, TYMS, UBE2G2, UCHL1, UCP2, UQCR11, ZBED1, ZMAT3, ZNF331, ZNF692, ZSCAN18, ZWINT

Down-regulated or lower (245):
IL18RAP, NPY1R, EMP2, KCNAB1, PTBP2, CARMIL1, SERPINA3, SAMSN1, C2CD5, PLPP1, GNG11, DSTN, NDC80, FCGR2A, TPM4, ABCG2, LTBP1, HSD11B2, C1QA, CSF2RB, SLC24A3, PIK3CB, DNAJC12, SLC12A2, AMIGO2,
MS4A4A, LPL, FOXG1, TMT1A, MCTP1, NEBL, STOM, SSBP2, TBL1XR1, ADRB2, IKZF1, IL7R, MGST3, ITGAV, CAV1, PLCB1, KRT23, CTSC, VSIG4, APOO, VEGFA, MT1X, RAB13, SORL1, CLIC1,
GABRA2, STK26, TNFRSF21, LEPROT, LPAR1, SLC7A11, GPRC5B, PEX2, LOXL2, GK, KLRK1, SLC22A4, DOCK4, JARID2, NQO1, PRNP, MMP9, ARPP19, ACSM3, AXL, CYBB, HEPH, EPCAM, MAGEA6, TPSAB1,
OSR2, FNBP1L, ANXA2, MAOB, COMMD3, ALOX5, C1QB, C3AR1, DNAJB4, PBX1, RNF5, CD163, PRKAR2B, SLAMF7, TMEM158, GZMB, IGFBP1, EIF2S3, GLUL, LMO4, PCDH9, PPARG, ARHGAP6, CLC, ALDOB,
PLK1, LZTFL1, HSD17B2, CHIC2, NNMT, MAP3K5, CD9, SEPHS1, PCK1, ARHGEF12, NAMPT, CPM, EMP3, DAB2, ADIRF, FCGR3B, MAGEA3, CCR1, AMMECR1, PLSCR4, EFEMP1, CSGALNACT1, GLCE, PLAAT4, KIF14,
TMEM100, HPRT1, SCRG1, RAB20, NXT2, CAMK2N1, FABP1, HMGCS1, MSRA, KLRC3, ARPP21, CPA3, PRKCZ, RB1CC1, PSRC1, ITGA6, GZMK, RAB31, CLEC5A, CDC42, S100A12, FBXO3, ALDH1A1, NANOG, PADI2,
ROBO1, PPP3R1, SERPINA1, YWHAZ, MS4A3, SOX9, SELENBP1, RNF167, PDE4D, SAT1, MBTPS1, CYP1B1, SDC2, PELI2, TPSB2, HERPUD1, IGF2BP3, DMXL2, MAN1A1, ADAM9, FNDC3B, MGAM, OLFM4, VAMP8, PRKCQ,
SLC27A2, S100P, NR2F1, TARP, MAP7, STAR, KRT18, ADGRG6, BTG1, RNASE1, IRS2, FAM171A1, CLMN, CRYM, GZMA, TNS3, NTS, MMD, ST6GAL1, CAB39, FGF13, LAPTM4B, KRT19, SNAI2, SLC26A3,
ARHGAP29, CLU, GNA11, TCF7L2, CXCL12, SPP1, SLC39A8, FOXF1, ARL6IP1, L1TD1, COBL, CXCL13, TMEM164, MID1, MBNL2, RARRES1, TFPI, IQCK, HSD11B1, ACOT9, PCCA, TGIF1, LITAF, CETN2, MNDA,
GPX2, AURKA, ATP9A, CD14, SPINK4, TF, TLR4, KIF20A, CHRDL1, WDR44, SORBS1, TOX3, C1R, PLA2G2A, CEBPB, GPRC5A, RRAS, RIN2, CTSB, SSX2IP

Gene set: Chlorambucil
